# altizide-6829

Organism: Homo sapiens
Source: Harmonizome dataset CMAP Signatures of Differentially Expressed Genes for Small Molecules
Set type: small molecule perturbation
Association: gene-small molecule associations by differential expression of gene following small molecule perturbation
Measurement: gene expression by microarray

Increased expression (97):
- ACAN (aggrecan)
- AKR1B10 (aldo-keto reductase family 1 member B10)
- ALDOB (aldolase, fructose-bisphosphate B)
- AMPD3 (adenosine monophosphate deaminase 3)
- APOE (apolipoprotein E)
- ARNT (aryl hydrocarbon receptor nuclear translocator)
- ATP2B4 (ATPase plasma membrane Ca2+ transporting 4)
- ATP6V0A2 (ATPase H+ transporting V0 subunit a2)
- BAZ1B (bromodomain adjacent to zinc finger domain 1B)
- BLTP3B (bridge-like lipid transfer protein family member 3B)
- BST2 (bone marrow stromal cell antigen 2)
- CASQ2 (calsequestrin 2)
- CD48 (CD48 molecule)
- CEP164 (centrosomal protein 164)
- CFAP69 (cilia and flagella associated protein 69)
- CLDN11 (claudin 11)
- CPNE7 (copine 7)
- CSF1R (colony stimulating factor 1 receptor)
- CTNS (cystinosin, lysosomal cystine transporter)
- DDX60 (DExD/H-box helicase 60)
- DICER1 (dicer 1, ribonuclease III)
- DOK4 (docking protein 4)
- DYNC1LI2 (dynein cytoplasmic 1 light intermediate chain 2)
- EFNB3 (ephrin B3)
- EFR3B (EFR3 homolog B)
- ELOA2 (elongin A2)
- FABP3 (fatty acid binding protein 3)
- FAM120C (family with sequence similarity 120 member C)
- FGF2 (fibroblast growth factor 2)
- GAP43 (growth associated protein 43)
- GPATCH4 (G-patch domain containing 4 (gene/pseudogene))
- GPR37 (G protein-coupled receptor 37)
- GRIN1 (glutamate ionotropic receptor NMDA type subunit 1)
- GRK2 (G protein-coupled receptor kinase 2)
- GTF2A1 (general transcription factor IIA subunit 1)
- H1-4 (H1.4 linker histone, cluster member)
- HLA-DMB (major histocompatibility complex, class II, DM beta)
- ICOS (inducible T cell costimulator)
- ICOSLG (inducible T cell costimulator ligand)
- IFI27 (interferon alpha inducible protein 27)
- IFI6 (interferon alpha inducible protein 6)
- IFITM1 (interferon induced transmembrane protein 1)
- IGHG1 (immunoglobulin heavy constant gamma 1 (G1m marker))
- IL11 (interleukin 11)
- IRF9 (interferon regulatory factor 9)
- ISG15 (ISG15 ubiquitin like modifier)
- ITGB1BP2 (integrin subunit beta 1 binding protein 2)
- KCNA10 (potassium voltage-gated channel subfamily A member 10)
- KLHDC8A (kelch domain containing 8A)
- KPLCE (KPRP N-terminal and LCE C-terminal like protein)
- L3MBTL1 (L3MBTL histone methyl-lysine binding protein 1)
- LIN7A (lin-7 cell polarity scaffold A)
- LOC100131532 (uncharacterized LOC100131532)
- MAPK14 (mitogen-activated protein kinase 14)
- MASP2 (MBL associated serine protease 2)
- MEAK7 (MTOR associated protein MEAK7)
- MEOX1 (mesenchyme homeobox 1)
- MFAP3L (microfibril associated protein 3 like)
- MPPE1 (metallophosphoesterase 1)
- MYH14 (myosin heavy chain 14)
- MYL10 (myosin light chain 10)
- MYOC (myocilin)
- MYOZ3 (myozenin 3)
- NALF1 (NALCN channel auxiliary factor 1)
- NNAT (neuronatin)
- NR4A2 (nuclear receptor subfamily 4 group A member 2)
- NUP214 (nucleoporin 214)
- OAS3 (2'-5'-oligoadenylate synthetase 3)
- ONECUT2 (one cut homeobox 2)
- PDE4DIP (phosphodiesterase 4D interacting protein)
- PER3 (period circadian regulator 3)
- PLA2G6 (phospholipase A2 group VI)
- PLCH2 (phospholipase C eta 2)
- PLEKHA6 (pleckstrin homology domain containing A6)
- PMS2P3 (PMS1 homolog 2, mismatch repair system component pseudogene 3)
- PPP4R4 (protein phosphatase 4 regulatory subunit 4)
- PRB4 (proline rich protein BstNI subfamily 4)
- PRKACG (protein kinase cAMP-activated catalytic subunit gamma)
- RASA3 (RAS p21 protein activator 3)
- RBM48 (RNA binding motif protein 48)
- RBP4 (retinol binding protein 4)
- SEMA4G (semaphorin 4G)
- SLC6A13 (solute carrier family 6 member 13)
- SLC7A8 (solute carrier family 7 member 8)
- SLCO3A1 (solute carrier organic anion transporter family member 3A1)
- SLIT2 (slit guidance ligand 2)
- SSX3 (SSX family member 3)
- SYT2 (synaptotagmin 2)
- TAT (tyrosine aminotransferase)
- TGFA (transforming growth factor alpha)
- TNFRSF25 (TNF receptor superfamily member 25)
- TRD (T cell receptor delta locus)
- TTC38 (tetratricopeptide repeat domain 38)
- TULP2 (TUB like protein 2)
- UTRN (utrophin)
- ZNF235 (zinc finger protein 235)
- ZNF428 (zinc finger protein 428)

Decreased expression (97):
ANKRD40, APOLD1, ARPIN, ASAP1-IT1, ASPSCR1, BCL9, C14orf132, C19orf73, CAMK1D, CCDC121, CCDC25, CD302, CGA, CHST7, CORT, CRY2, CTNNBIP1, DEAF1, DGAT1, DGKE, DNAJA4, EEF2KMT, EGFL7, ERMAP, ERN2,
FAM30A, FER, FGD6, FPGT, GIT1, GNB1L, GPRASP3, H4C4, HDAC4, HDAC7, IDI2-AS1, IGSF1, IL12RB1, ITGA2, ITPKB, JMJD4, KAT2A, KDM7A, KLHL25, KLK5, KRT15, L2HGDH, LZTR1, MAB21L4, MED15,
NABP2, NPIPB15, OBI1, PACS1, PCDHB3, PIM2, PLD2, PLEKHO1, PLEKHO2, POMT2, PRODH, PTDSS2, RHOBTB2, RRAGB, SAYSD1, SCN1B, SCRN3, SEMA4A, SGK1, SIX1, SLC12A6, SLC25A40, SLC35C1, SLC8B1, SLC9A8,
SOWAHC, ST3GAL5, STARD5, STEAP3, TAF15, TBC1D17, TBC1D2B, THNSL2, TM7SF3, TMEM120B, TOM1, TRABD, TRAPPC14, TUBA3C, UBTD1, XKR8, ZNF34, ZNF37BP, ZNF442, ZNF551, ZNF701, ZNF787
